Organism: Homo sapiens
Source: CM4AI KOLF21J CRISPRi Gene Perturbation Atlas, Harmonizome

Up-regulated genes (255):
ANTKMT, CA9, TRIM67, GPATCH2, SPMIP10, PPM1F, VWA7, NCKAP1L, MBOAT4, OR7D2, IGFBP4, FZD9, NIBAN3, SLC6A20, SECISBP2L, SCN5A, OR2AT4, ITGB3, CHST7, LYVE1, PCMTD2, CERS2, TLR7, PERM1, CD28,
ZNF750, DEFB131B, CD163, PRTN3, C3orf85, DAP, EBI3, SRMS, APOC4, MAGED4, IP6K3, POLM, SEMA3C, OR1L6, HBA1, MGP, C1QTNF1, EFCAB12, LYPD5, TMPRSS15, CHPF, HAPLN2, HIGD2B, EOLA1, LHX8,
CDCP2, MTMR10, GALNTL6, RASD1, MTFR1, EEF1A2, ITGB7, ZNF510, ZNF407, HS3ST6, SCRT2, TRIM23, LRRC24, SCARB2, CD3D, ASMT, TMEM217, MMP20, OR56A4, TMEM129, FIMP1, SIM1, GOLGA6L7, RGS8, GJB3,
GC, FGL2, CCDC9B, HAUS8, DEPDC5, NAA15, BTN1A1, C16orf96, SLCO1C1, COLEC10, SPHKAP, ALOX15B, FILIP1L, DNAJB7, INO80B, CYP2C9, TTLL8, TAF1C, CTNNAL1, GCOM1, B3GNT3, TP63, VAX2, RHEX, IL36R,
EFCAB3, RNF222, CLVS2, TECTB, TEX52, PYGB, CFI, CHRFAM7A, SELL, FABP1, MATCAP1, VPS13B, MS4A3, DOCK6, ADAM12, NOM1, TMEM139, TMPRSS4, C13orf46, GPR78, CNGB3, TSNAXIP1, DDX50, VCL, OXT,
SP5, CCR6, PRSS37, HM13, TMC8, SYT5, WAC, ASRGL1, LUZP4, CLEC4C, WNT10B, TXNDC15, GATA3, MAPK8IP3, NMUR1, TIGIT, CCN1, C2CD4B, TGM1, NPIPA3, EPO, ADH6, VGF, ADGRG1, LMX1B,
BCL11A, SLC2A9, MYADML2, OR10AD1, MS4A4E, CAMK2B, UBQLN4, RTBDN, PSAPL1, TICAM2, PCDH12, LYZL1, RTN4RL1, IGFL4, JAM2, ATP6V0D2, ALDH3B2, PRELP, CNNM2, FITM1, GCSAM, VSIR, B3GNT8, PFN4, PLEK2,
HIP1, SAA1, CAPSL, SCO2, APOBEC3A, GOLGA8R, RAP1A, SLC8A3, AMOT, NPIPB9, MLANA, TPH1, IFT70A, MARCO, PITX1, BARX2, TMEM184A, HOGA1, CASQ1, JOSD2, KCNJ8, C1orf146, NOTUM, TMEM52B, CDK19,
SHC4, OAS3, C1orf87, NYX, PDZRN4, GJC2, PIRT, RILPL2, ANKS4B, HGD, KCNN4, SLC25A42, KISS1, CPT1A, CIMIP2A, ZRSR2, ZNF605, USP25, SLC6A18, CPHXL2, PCDHB6, EPDR1, PLCD1, LOXL4, MT1M,
TCEA3, BIRC3, MAPK11, FETUB, LHX5, TREML4, ANGPT1, NDST4, ZNF136, SPINK13, CRH, MEIG1, EVPL, SIDT1, KATNA1, NYAP2, CORO6, APOBEC1, ADAP2, MYO16, TMC3, PPEF2, PRSS55, TMEM276, CD99,
RITA1, ISX, LURAP1L, CIMIP4, CYP1A1

Silenced gene: SENP1
